Skeletal Muscles Exposed Hypoxia GSE81286 1
Mus musculus, Enrichr library RNAseq Automatic GEO Signatures Mouse

Study: GSE81286
Set type: genes differentially expressed between conditions of a GEO RNA-seq study

Up-regulated or higher (250):
2310009B15Rik, Aarsd1, Abhd17a, Acvr1b, Adgrg1, Aebp1, Agap2, Agfg2, Akt1s1, Aldh2, Als2cl, Angptl7, Ankrd16, Ankrd9, Arfgap2, Arhgap26, Arrdc2, Art3, Ascc1, Aspscr1, Atosa, Bcl7b, Bmp4, Brca2, Bscl2,
Bsdc1, Btbd8, Cbx2, Cc2d1b, Ccdc122, Ccdc181, Ccdc97, Ccni, Ccz1, Cdc14a, Cdc42ep1, Cdc45, Cdk5rap3, Cep85l, Cep89, Cfap68, Chmp1a, Chmp6, Cirbp, Clasrp, Clec2e, Clk1, Cracr2b, Cradd, Crebrf,
Cry2, Cyb5a, Cyp2d22, Cys1, Dcaf15, Dcxr, Ddx20, Ddx24, Ddx39b, Dhtkd1, Dnajb12, Dnajc30, Doc2b, Egflam, Egln2, Eme2, Eml2, Eml6, Entrep3, Ephx1, Etv4, Fam107a, Fam76a, Fbrsl1, Fbxo7,
Fkbp5, Fmo1, Fmo2, Foxo1, Foxo3, Fuz, Galnt15, Gata2, Glul, Gm15387, Gnl2, Gnptg, Golga5, Gps2, Gpt2, Gpx3, Gramd1c, Gstm1, Gstm2, Gstt1, Gstt2, Gucd1, H2-K2, Haghl, Haus5,
Hdgfl2, Hgsnat, Hif3a, Hjurp, Hnrnpl, Hpn, Hsd11b1, Hsd17b8, Ift52, Imp3, Il11ra1, Il34, Il6ra, Inafm1, Inmt, Inpp5k, Ipo13, Kcnc4, Kcnu1, Kif28, Klf13, Klf15, Klhl38, Kmt2b, Lims2,
Lin52, Lmod2, Lzts2, Map1lc3b, Map3k11, Map3k6, Mcrip1, Med30, Miip, Mtmr14, Myl9, Myrip, Nfkbib, Nmb, Nol4l, Nova2, Nphp1, Nub1, Nudt16, Ogfod2, Id3, Paox, Pcif1, Pcnt, Per2,
Per3, Pex16, Phkg2, Pik3c3, Pik3ip1, Pim3, Pink1, Pithd1, Pknox2, Pld1, Plekhm3, Plin4, Pnkp, Polr3h, Prkag3, Prom1, Pts, Pxdc1, Rab27a, Rbm39, Rbmx, Rbpms, Rdh9, Reck, Rfc4,
Rfx5, Rgs3, Rhbdd2, Rin3, Rnf166, Rnf167, Rnf181, Robo4, Rpa1, Rpl5, Scand1, Scn2b, Selenbp1, Selenoh, Sesn1, Setd6, Sh2b3, Slc12a4, Dda1, Slc25a28, Slc28a1, Slc2a8, Slc35b1, Slc43a3, Slc4a8,
Snw1, Sox13, Srp68, Srrm1, Stard3, Stk35, Sugp1, Sult1a1, Supt4a, Supt5, Suv39h1, Syf2, Sys1, Taf10, Tagln, Tbc1d17, Tcap, Tcte2, Tfcp2l1, Thoc5, Timp3, Tmem175, Tmem203, Tmem205, Tmem222,
Tmem265, Tmem52, Tom1, Tprg1l, Tst, Unc119, Upf3a, Usp2, Usp54, Vac14, Vps53, Wbp1l, Wbp2, Wdr70, Wee1, Zc3h6, Zdhhc12, Zdhhc4, Zfand3, Zfand4, Zfp384, Zfp777, Zkscan17, Zpr1, Zscan12

Down-regulated or lower (250):
Rps6ka3, Tafa3, Ddx17, Tnfaip2, Kras, Sox4, Tspan9, Wnt9a, Ptpn4, Azin1, Relt, Bmpr1b, Tet3, Nufip2, Zbtb1, Rab30, Ankrd37, Pik3c2b, Nhlrc2, Sync, Gimap4, Akap12, Eya1, Dnaja1, Myod1,
Ppp1r27, Spsb4, Bpnt1, Amigo1, Nck2, En1, 2510009E07Rik, Bmpr2, Pakap, Gm7162, Ube3c, Pwwp3b, Dok5, Far1, Hspa4l, Mafb, Tnpo1, Cpeb2, Ppargc1b, 1110002E22Rik, Zfp568, Mtpn, Errfi1, Nacc2, Rrp12,
Stac3, Npnt, Pds5a, Fbxo30, Creb3l2, Hyou1, Ddr2, Irgm2, Ahdc1, Osbpl8, Igf2r, Gm15459, Fam110b, Meox1, Tspan15, Ccdc50, Rab10, Slc11a2, Vcl, Slc22a3, Atp1b4, Loxl4, Rflnb, Samd4, Mrtfa,
Slc39a10, Arhgap18, Srxn1, Nedd9, Plxna1, Ptges3, Prkg1, Pcdh12, F3, Ryr3, Map1a, Asb12, Prepl, Mrm1, Homer1, Tfrc, Atp11b, Yap1, Pik3ca, Cpeb4, Bzw1, Rcan1, Sacm1l, E2f3, Ripor2,
Ptprr, Csf2rb2, Rock2, Mmp15, Usp12, Itga11, Clock, Tpra1, Cpeb1, Hspd1, Icam2, Nr4a3, Gsap, Tob2, Gclm, Samd9l, Oaf, Met, Ttyh2, Hspa1a, Cavin4, Bhlhe41, Nrp1, Zswim4, Itgav,
B4galt5, Pstpip2, Zzz3, Bmal1, Mtmr10, Phlda1, Slc38a4, Tgfb2, Tmem88, Sema6d, Mex3c, Rara, Hsph1, Gm4459, Afg1l, Cnnm4, Prkar1a, Xpo1, Erfe, Gem, Pogk, Itpripl2, Clic5, GM9747, Spry4,
Rims4, Cdc42ep3, Pip5k1a, Mapk6, Dusp10, Bace1, Chordc1, Ankrd52, Ptpn21, Zhx2, Slc9a2, Heyl, Spon2, Slk, Hsp90aa1, Apold1, Smad5, Gimap5, Nt5c3, B3galt2, Oit3, Gm13341, Akap1, Cd93, Zfp36,
Eeig1, P4ha1, Pkdcc, Pde10a, Map3k14, Usp28, Tob1, Xpot, Col15a1, Tspan12, Aurka, Cavin1, Zim1, Txnrd1, Wnk1, Aldh18a1, Zeb2, Ncs1, Exd2, Slc6a2, Sbk2, Samd8, Ccdc69, Fli1, Gm4841,
Creb3l1, Ets1, Trim8, Trmt61a, Npas2, Ttc17, Wwtr1, Tead4, Raph1, Pafah2, Sap30, Gm8707, Dcun1d3, Trib2, Hapstr1, Ccnd1, Psd3, Elk3, Crem, Plcd4, Rubcn, Grk5, Zfp608, Pex26, Gadd45b,
Sh3bgr, Sh3bp5, Mast4, Hspa1b, Dchs1, GM20425, Aebp2, Rabgef1, Zc3h8, Gal, Hes1, Nf1, Efr3b, Zfp516, Cxxc5, Abcc5, Lamc1, Mical3, Lnx2, St3gal1, Ret, Inpp5j, Cd38, Slc16a1, Pdgfa
